Organism: Homo sapiens
Source: Harmonizome dataset CMAP Signatures of Differentially Expressed Genes for Small Molecules
Set type: small molecule perturbation
Association: gene-small molecule associations by differential expression of gene following small molecule perturbation
Measurement: gene expression by microarray

Increased expression (99):
ACACB, ADCY1, AKR1C1, AKR1C2, ANGPTL4, ARL2BP, BABAM2, BBC3, BHMT, CASP2, CCDC40, CCNK, CD82, CHRNB1, CLEC4E, CNTNAP2, COPZ2, CPM, CRYBG2, CSF2RA, CTNS, CTRL, CTSZ, CWH43, DCTN1,
DEPP1, DGCR8, DKFZP434C153, DMBT1, DNAJB12, DOK1, DSCAM, EEF1D, ELAC2, EPS8L3, ERAP1, FABP3, FCN1, FGF1, FGFR4, FMO5, GBP2, GNG7, H3C6, HFE, HTR1F, IDS, IL11, IL1RAPL1, IQSEC2,
ITGB3, ITGB5, KIF5A, KRT7, LAT2, LOC157562, MAGEA1, MAPK7, MAS1, MINDY1, MMP10, NDNF, NPTXR, NUMA1, OLFM1, OLFML2B, OSBPL10, PAOX, PATZ1, PDE2A, PDHA2, PLCB1, PLXNA2, POU2F2, RAB6A,
RASAL2, RBM26, RBMS2, RHAG, RNF122, SARM1, SERPINA1, SERPINA7, SFTPB, SLC3A1, SMO, TBC1D30, TNFRSF13B, TUBBP5, USP22, WFDC1, XPNPEP1, XRCC4, XYLB, ZMYM2, ZNF3, ZNF613, ZNF639, ZNF821

Decreased expression (100):
TOR4A, MUC3B, AKAP5, CUZD1, ENTPD5, GABRA2, DOK5, TNFSF12, AAAS, SLC6A20, FAM86B1, PPDPF, ELP6, SYCP2, NRTN, LSM14B, SNAPC2, CBX4, ARMCX4, FZD10, SERGEF, ACSL5, TXK, XAB2, P2RY6,
LRRC61, ABHD8, CNTN1, KIAA0319L, NOL6, ITPKA, NKX3-2, R3HCC1L, IL17RB, ATAT1, ZNF446, SLC25A40, RFPL1S, CFAP45, CCDC177, ZC3H12A, LIMS2, GNG3, TLN1, N4BP2L2-IT2, SLC9A8, ZFHX3, LRRK1, EEF2KMT, GTF2I,
RAI2, SMAD7, VGLL3, LHPP, TET3, LY86, ZNF155, C1S, STON1, ACTC1, FKBP5, H1-0, NOL10, PDE12, TINAGL1, CCDC9, TAB1, KIF13A, GIT1, SCAMP5, ALG12, PENK, GLB1L, TIMM50, RARS1,
MYO1F, CAPN15, TAOK1, PAQR5, MAP3K7CL, GMIP, CCNO, IL2, SETD1A, ABTB2, IL22, EML4, KLC2, DEAF1, GPR21, ARHGEF38, IL6, XRCC3, CIDEB, TFAP4, CACNA2D1, SLC5A2, KRT6B, OSBP2, ZNF415

Gene list: phentolamine-4336
